# CPC013 MCF7 24H-raltitrexed-10.0

Organism: Homo sapiens
Source: Enrichr library LINCS L1000 Chem Pert
Set type: genes differentially expressed after treatment with a drug or compound
Resource: https://clue.io/

Up-regulated or higher (105):
IMPG1 ZNF83 MAN2B1 PRX IFT122 OPRM1 ACAA2 BBS4 PTGES PROS1 SNHG32 L1CAM LAMB4 DNAH9 CD86 FERMT2 IER3IP1 TMEM59L NR1H2 SLC22A1 GUCY1B1 ASAP3 ATP2C1 HIC2 FRS2
ARL4A SRC SSTR3 NQO2 CRYZ ESR1 ZNF407 ELOVL6 LILRB3 MYO1F SPPL2B SQLE COPZ1 LAMP2 CDC14B IL16 GNL3L HTR5A CALM1 CAPN10 KCNK7 CHD8 ENC1 CDKN2A DR1
BGN LOC440434 APMAP SLC26A1 CAND1 ELP4 CARTPT ADAP1 CNOT4 CA3 CAPZA2 NPAS1 CCL17 APEH ZNF821 APOE CRY2 BNC2 MSX1 BMP15 FBLN1 IQGAP1 TBC1D1 IL21R TMT1A
STXBP1 WASHC3 SH3BP5 RNMT CDH8 GNAI3 HEBP1 PLPBP HLA-DRA ATP2B1 STK39 TCERG1 NOSIP DDB2 FOXL1 APOA1 SOD2 TMEM230 ELAVL2 CRTC3 CACNA1I ADH5 UBQLN2 TP53 GYS1
ITIH4 LOC440792 CLASP2 CCDC177 HLF

Down-regulated or lower (31):
ALDH3B1, AMIGO2, ARL4C, ASAH1, ASB1, ATXN10, BAD, BTN3A1, C2CD2, CD86, CDC14A, CIB2, CISD1, CNIH1, COA1, CYP1A1, DAXX, DICER1, DNAAF2, ELK4, GFI1B, HGFAC, MAP1LC3B, MTCL1, OXCT1,
P4HA2, PRKCI, RAI14, RPN1, TIMM17B, WDR26
